# EPHA1

Organism: Homo sapiens
Source: CM4AI KOLF21J CRISPRi Gene Perturbation Atlas, Harmonizome

Up-regulated genes (226):
AADACL4, ACR, ACY3, ADAM20, ADAM29, AGAP3, AKNAD1, AKR1B15, AMH, ANGPTL6, APOH, APOL6, ARL13A, ARMC6, ARSF, ASB9, ASIC3, ATOH1, ATOH7, BABAM1, BATF3, BCAS1, BEST1, BIRC5, BMP1,
BMP3, C1orf141, C9orf152, CALCA, CAPN9, CAPNS2, CARNS1, CATSPERH, CBLN3, CCDC167, CCR8, CD164L2, CD22, CD226, CD300LG, CDH9, CEP295NL, CES5A, CFHR4, CFL1, CIMIP7, CLDN2, CNR2, CPA3, CPB2,
CRIP1, CSF1R, CSF3, CSNK2A2, CTRB1, CXCR6, DENND4B, DEPP1, DNAAF6, DNAJC22, DNMT3L, DOK4, ECI2, EFCAB9, EIF4E, ELL, ELMOD1, ENDOU, ENTHD1, ENTPD3, EPHB1, ESRP2, EVPL, FAM131B, FAM240A,
FFAR2, FFAR4, FSCN2, FUT3, GAGE10, GALNT6, GATA3, GDF10, GJB4, GJE1, GLP2R, GLT1D1, GPR61, GSTT2, H2BC1, HBE1, HIPK3, HPGDS, IL36G, IL36R, INO80E, IRAG2, ISL1, ITGA11, KCNE1,
KHDC3L, LIX1, LMOD3, LOC124903233, LOC124903372, LRRC23, LRRK2, LY6H, MC5R, MGAT4D, MIA, MINAR2, MLC1, MOBP, MPO, MT1A, MUCL3, MVB12B, MYOZ1, NACA2, NEUROD2, NMUR2, NPIPA5, NSG2, NUTM2F,
OR11G2, OR13A1, OR1C1, OR2A1, OTOP2, OTUD6A, P2RY2, PAK4, PARG, PAX1, PCDHA2, PCDHB4, PCDHGA3, PCDHGB3, PDE6H, PI16, PITPNM2, PIWIL3, PLA2G12B, PLA2G4E, PPM1F, PPP1R7, PPP4R4, PRM3, PRR13,
PRR15L, PRR23A, PSORS1C2, PTTG1, PWP2, QRSL1, RAET1E, RBP4, RERGL, RHCG, RLN3, RPS19BP1, RSPH4A, SBK3, SDR16C5, SEC14L6, SELP, SERPINB3, SERTM2, SHISA7, SIGLEC1, SIGLECL1, SLC12A3, SLC17A8, SLC22A16,
SLC30A4, SLC35C1, SLC36A3, SLC45A2, SLC46A3, SLC60A2, SLFN12L, SMIM17, SMYD1, SNAPC4, SORBS3, SPAG6, SPINT4, SPMAP2L, SRL, SSMEM1, STOML3, STRIP2, SUPV3L1, SWAP70, SYT7, SYTL4, TAF6, TAF9B, TAL2,
TBC1D21, TBC1D28, TBC1D8, TBX4, TCEA3, TEX13C, TEX9, TMCO5A, TMDD1, TMEM151A, TMEM31, TMPRSS11F, TMPRSS6, TNFRSF1B, TPPP3, TSPAN32, UMODL1, VTN, WDR38, WFDC6, WNT16, ZEB2, ZG16, ZNF492, ZNF639,
ZNF844
